Organism: Homo sapiens
Source: Enrichr library LINCS L1000 Chem Pert
Set type: genes differentially expressed after treatment with a drug or compound
Resource: https://clue.io/

Up-regulated or higher (35):
- ABCD3 (ATP binding cassette subfamily D member 3)
- ADH5 (alcohol dehydrogenase 5 (class III), chi polypeptide)
- AKAP13 (A-kinase anchoring protein 13)
- ALMS1 (ALMS1 centrosome and basal body associated protein)
- ASRGL1 (asparaginase and isoaspartyl peptidase 1)
- C2CD5 (C2 calcium dependent domain containing 5)
- CALCRL (calcitonin receptor like receptor)
- CBLL1 (Cbl proto-oncogene like 1)
- CDH6 (cadherin 6)
- CDHR1 (cadherin related family member 1)
- CENPN (centromere protein N)
- CMPK1 (cytidine/uridine monophosphate kinase 1)
- CPA4 (carboxypeptidase A4)
- CPNE3 (copine 3)
- CYP2W1 (cytochrome P450 family 2 subfamily W member 1)
- DCAF10 (DDB1 and CUL4 associated factor 10)
- DECR1 (2,4-dienoyl-CoA reductase 1)
- DYNC2LI1 (dynein cytoplasmic 2 light intermediate chain 1)
- EI24 (EI24 autophagy associated transmembrane protein)
- FBXL12 (F-box and leucine rich repeat protein 12)
- FXYD2 (FXYD domain containing ion transport regulator 2)
- GREM2 (gremlin 2, DAN family BMP antagonist)
- GRID2 (glutamate ionotropic receptor delta type subunit 2)
- IL6ST (interleukin 6 cytokine family signal transducer)
- JUN (Jun proto-oncogene, AP-1 transcription factor subunit)
- KRT31 (keratin 31)
- MAIP1 (matrix AAA peptidase interacting protein 1)
- MNAT1 (MNAT1 component of CDK activating kinase)
- MVB12B (multivesicular body subunit 12B)
- PPP1R7 (protein phosphatase 1 regulatory subunit 7)
- RBM15B (RNA binding motif protein 15B)
- SNCA (synuclein alpha)
- UBQLN2 (ubiquilin 2)
- ZNF821 (zinc finger protein 821)
- ZNF83 (zinc finger protein 83)

Down-regulated or lower (36):
AKR1B1, BET1, ALG12, HCN2, FAM149B1, CENPC, AQP1, EED, ANGPTL2, GTF3C2, IL4R, NREP, LINC01565, CA4, CCND3, APPBP2, KLHL21, EHMT1, DYNC1I1, CHMP6, HDAC6, CARMIL1, ARHGAP25, JPT2, BSPRY,
DNAI2, RUVBL1, DNAJC1, MELK, CADM4, HLA-DMA, HSPH1, CLEC16A, NPRL2, BHLHE40, SH3BP5

Gene set: CPC016 A375 6H-pd 198306-10.0
